Set: LJP009 A549 24H-dabrafenib-0.12
Species: Homo sapiens
Database: Enrichr library LINCS L1000 Chem Pert
Set type: genes differentially expressed after treatment with a drug or compound
Resource: https://clue.io/

Up-regulated or higher (8):
DDX10, DKK1, DUSP4, PHGDH, RGS2, SNAP25, TMEM158, TSPAN4

Down-regulated or lower (3):
NQO1, HMOX1, ITM2A
